# GATA3 KO MOUSE GSE39864 CREEDSID GENE 1162 DOWN

Organism: Mus musculus (genes given as human orthologs)
Source: ChEA3 benchmark signatures
Content: genes that go down after a single transcription factor is knocked out, knocked down or overexpressed (GEO study)

Genes (206):
PENK, SRPK1, NR2C1, EGR1, ADCY6, H2AC25, PRXL2C, GFI1, SH3BGRL2, RAB20, LSM2, SDC4, KCNA3, HSPA1A, DMXL1, ETS2, NEDD4, M1AP, GSTA4, PTCRA, MLH3, KLRK1, SLC4A3, STIP1, DNAJC12,
DUSP16, CTBP2, CSRP2, SPP1, SAMHD1, SPAG1, TACC2, CHORDC1, MLLT3, TCN2, EYA4, SLC3A1, GRAMD2B, PHLPP1, MYL1, TASP1, ZNRF1, ACRBP, TM6SF1, AREG, VPS37B, TSTD1, AHSA1, SLC24A3, SAMSN1,
RASAL3, TLE1, NR3C1, OASL, KLRG1, CTSL, LUM, RHOBTB2, SMOX, NRIP1, SMC4, ST3GAL6, MCM9, IFNG, GPC1, KLHL24, RGS16, BACH2, SH2D1A, ARHGEF18, MAPK12, ITK, SLC7A10, IFIT3, GPRASP1,
SESN1, ACSS2, IFIT1, CLDN10, MX1, HSPH1, GEM, TKTL1, KLRD1, RAB6B, EMID1, GNAT2, KDM7A, CHDH, CCDC175, SOX4, RAD52, CHRND, CRTAC1, TNXB, ALCAM, PRODH, IL7R, COQ4, RCBTB2,
PSAPL1, CNN3, PEX26, PYHIN1, ABCB11, TBX21, CNGA1, LACTB, LETMD1, ID3, SYTL2, AGRP, PLXND1, TNFSF10, SPTSSA, KCNJ8, PRKD3, TBC1D8B, SERPINE2, SFI1, USP18, GPD2, PBX2, RBBP6, TNNT2,
SATB1, LMO4, IFT80, CD7, CRYBG1, CCDC117, TLR7, H4C2, SLC16A6, UGCG, MMP9, OAS2, SPNS1, NHERF4, KCTD12, AHSA2P, RBL2, DAPK1, SELL, SMTNL1, ZBTB16, HSPA1B, CXCR6, PHTF2, FLI1,
QPCT, ITM2A, CCDC71L, EPCAM, SERINC3, KLF3, FHIT, MYLIP, ITIH5, IL17RB, PIP5K1B, MGA, RSAD2, ARHGAP20, GUCY1A1, NRP1, GSAP, GGCX, SLC22A23, TTC28, TIRAP, RGL3, DNAJB1, TRIM59, IFI44,
PCDHA10, TRIO, ATP1B1, TDRP, TENT5C, TXK, APOBR, CCR9, GADD45A, GPR65, USP24, GRK1, WNT2, KLHL42, SLC35D1, MTMR9, CLEC2D, H2BC4, G0S2, JCHAIN, DNAI4, DNAJA1, EVI5, RPL39L, CCDC25,
NAV2, SELP, PJA1, WNT3, TLE4, ETFBKMT
